estradiol 5757 human GSE24592 sample 3344
Homo sapiens, Enrichr library Drug Perturbations from GEO

Study: GSE24592
Set type: genes differentially expressed after treatment with a drug or compound
Resource: http://www.ncbi.nlm.nih.gov/geo/

Up-regulated or higher (310):
ABCG2, ABTB2, ACAD8, ACOT2, ADCY9, ADRB1, AEN, AIRIM, AKAP1, ANKRD2, ANXA9, AREG, ARHGEF10L, ARHGEF18, ARMCX6, ASB13, AUTS2, B3GNT3, BATF, BCL11B, BCL2L11, BCL6, BCL7A, BDKRB2, BHLHE41,
BIRC3, C14orf132, C3, CA12, CASP7, CAV1, CBFA2T3, CCDC86, CCDC88C, CCL15-CCL14, CCN1, CCND1, CD83, CDC42EP1, CEBPB, CEMIP, CHAC1, CHST8, CHSY1, CITED1, CLN8, COA7, CRISPLD2, CRKL, CXCL12,
CXCL8, CYP1B1, CYP26A1, CYP27B1, CYP4F11, DDX10, DDX28, DHCR7, DHRS2, DHRS3, DNMBP, E2F6, EDN2, EEIG1, EGR3, EHD1, ELF1, ELF3, ELOVL2, ENPP2, ENTREP1, EPB41L3, EPHB3, FADS1, FAM216A,
FBXO34, FCGR2B, FCMR, FHL2, FJX1, FKBP4, FKBP5, FLVCR2, FOS, FOSL2, FOXC1, FOXO1, FST, FUT4, FZD7, GAB2, GADD45B, GADD45G, GALNT4, GATA6, GEMIN4, GFOD1, GNA13, GPC1, GREB1,
HEG1, HES1, HEY2, HK2, HLA-DRB1, HOXC10, HOXC11, HOXC13, HOXC4, HOXC5, HOXC6, HOXC8, HSD11B2, HSPB8, IER5, IGFBP4, IL10RA, IL17RB, IL24, INHBB, IRS2, ITGA6, JADE1, JARID2, KAZN,
KCNK5, KDM4B, KDM7A, KIAA0040, KLF4, KLF9, KLHL21, KRT13, LOC100510224, LOXL1, LRIG1, LRP4, LRP5L, MAF, MAFF, MAMLD1, MAP3K1, MAP3K8, MAP6D1, MARCHF3, MAX, MCF2L-AS1, MED13L, MEIS1, METTL16,
MINDY1, MKNK1, MMRN2, MN1, MOCS1, MOCS3, MPC1, MPPED2, MREG, MSMB, MTUS2, MYB, MYBL1, MYC, MYLK, MYOT, NAV2, NCF2, NDRG1, NHERF1, NIP7, NMRK1, NR5A2, NRIP1, NXT1,
OLFML2A, OLFML3, OPN3, OTUB2, P2RY2, PALM2AKAP2, PARD6B, PAX9, PCYOX1, PCYT1A, PDZK1, PEX11A, PFKFB3, PGCKA1, PGR, PIM1, PITX1, PLAAT3, PLAC1, PLEKHO2, PMAIP1, PMEPA1, PODXL, POLR1C, POM121L9P,
POP1, PPIF, PPRC1, PRSS23, PRUNE1, PTGES, PTPRE, PXDC1, RAB31, RAB40C, RAI14, RARA, RASGRP1, RASL10A, RCAN1, RCL1, REEP1, RET, RETREG1, RGS16, RHOBTB1, RHOBTB3, RIPK4, RNF144A, RPUSD2,
RRN3P2, RRS1, RUBCNL, SAG, SBNO2, SDC3, SEC14L2, SEMA3G, SERPINA5, SERPINB9, SERPINE2, SGK1, SGK3, SH3TC1, SHB, SIAH2, SIK1, SIRAL2, SKA1, SLC16A6, SLC22A4, SLC22A5, SLC25A15, SLC25A24, SLC25A28,
SLC26A2, SLC29A3, SLC2A1, SLC6A6, SLC7A5, SLCO4A1, SLK, SMAD7, SMOX, SNAI1, SNHG17, SNHG20, SNORA21, SNX24, SOCS1, SOX3, SPSB1, ST3GAL5, STC2, SUSD4, SYBU, SYNE3, TAFAZZIN, TBKBP1, TBX2,
TFAP2C, TFF2, TGIF2, THBD, TIPARP, TLN2, TLR5, TMPRSS2, TMPRSS3, TNS3, TOB1, TOE1, TPBG, TRIM16, TSKU, TSPAN5, TUBA3C, TUBA3D, TWF2, TWNK, UPF1, URB2, USP36, VEGFA, VWF,
WFS1, WNT16, WNT4, WNT5B, WWC1, ZC2HC1C, ZMIZ1, ZNF185, ZNF551, ZNF552

Down-regulated or lower (290):
A2M, ACTG2, ACVR1, ACVR2A, ADGRG6, ADGRL2, ADM, AHR, AMIGO2, AMOTL2, ANKRD12, ANOS1, ANXA3, ARAP2, ARHGAP12, ARHGAP32, ARHGAP5, ARID5B, ARL4A, ASCL1, ASPM, ATF3, ATP2B1, ATXN2, BARD1,
BBS10, BCOR, BIK, BLNK, BRCA2, BRD2, BRWD1, BTBD3, BTG1, BTG2, C2CD3, C3orf52, CAMSAP2, CARD14, CASD1, CASP8AP2, CBR4, CCN2, CCNE2, CCNG2, CCR1, CD2AP, CDC42EP4, CDK17, CDKN1B,
CEP83, CGA, CHD1, CHORDC1, CLDN1, CLDN4, CLDND1, CLK1, CLK4, CREB5, CSRNP2, CXADR, CXCL2, CXCL3, CXCR4, DCP2, DDIT4, DIPK1A, DIXDC1, DKK1, DLX2, DMTF1, DNAJB2, DSE, DUSP10,
E2F8, EFNA1, EFNA4, EGLN3, EIF2AK3, ENC1, ERF, ESRRG, ETAA1, FAAP24, FAM110B, FAM13A, FAS, FBN2, FERMT2, FFAR2, FOXA1, FOXJ2, FRAT1, FURIN, FZD2, FZD4, GABBR1, GADD45A, GARRE1,
GAS1, GATA3, GBP1, GCNT1, GGNBP2, GNAI1, GOLGA6L5P, GRAMD2B, GRB14, GSAP, GTF2E1, GUSBP15, GUSBP3, HCAR3, HEY1, HHEX, HILPDA, HIVEP1, HIVEP2, HMOX1, ID1, ID2, ID2B, ID3, ID4,
IER2, IFNGR1, INSIG2, INTS6, IRF6, IRS1, IRX5, ITGB6, JRKL, JUNB, KCNJ3, KDM3A, KDM6A, KHDC4, KIF14, KIF15, KIF18A, KITLG, KLF5, KLF6, LARP6, LIMA1, LIMK2, LIN37, LMO3,
LMO4, LOC100272216, LPIN2, MAPK7, MED23, MEX3C, MGLL, MIR22HG, MISP, MMD, MTCL1, MYO1E, NAMPT, NEDD9, NEIL3, NFRKB, NKX2-2, NR2F1, NUAK2, NUP58, OASL, OSER1, PALMD, PARP8, PAWR,
PCP4, PDP1, PELI1, PEX13, PIK3C2B, PIK3CA, PIK3IP1, PIK3R3, PIKFYVE, PLEKHF1, PLEKHF2, PLEKHO1, PLK2, PNRC1, POLI, PPP1R12A, PPP1R3C, PPWD1, PTPN13, RAB20, RAB9A, RASA1, RASL11B, RBMS1, REL,
RELB, RESF1, RFX7, RGPD5, RLF, RND3, RNF146, RNF38, RNF39, RNF43, RPRD2, RPRM, RSRP1, RWDD2A, S100PBP, SAMD4A, SATB1, SCHIP1, SCYL3, SEC14L5, SEMA4C, SENP6, SERTAD3, SESN1, SETD1B,
SH2D4A, SH3BP4, SLC35C1, SLC38A2, SNX16, SOCS5, SOX2, SOX4, SOX9, SPRY1, ST8SIA4, STBD1, STIL, STK38L, TBX3, TCIM, TENT5A, TFAP2A, TGFB2, TGIF1, TIMP2, TM4SF1, TMEM131L, TMEM39B, TNFAIP8,
TNFRSF11B, TNFRSF21, TOB2, TOGARAM1, TRAF5, TRIB1, TRIB2, TRIB3, TRIM36, TRIM45, TRIM62, TRIM68, TUT7, UNC5C, USP2, VAV3, VEGFC, WDR47, WEE1, WWTR1, YEATS2, ZBED5, ZBED8, ZBTB10, ZCCHC24,
ZFC3H1, ZFP36L2, ZKSCAN4, ZMYM1, ZNF14, ZNF184, ZNF217, ZNF280D, ZNF292, ZNF329, ZNF33B, ZNF606, ZNF625, ZNF750, ZNF85
